Organism: Homo sapiens
Source: Harmonizome dataset Tahoe Therapeutics Tahoe 100M Perturbation Atlas
Set type: drug perturbation
Association: gene-drug perturbation associations by differential expression of gene following drug perturbation
Measurement: gene expression by RNA-seq

Increased expression (100):
- LOX (lysyl oxidase)
- GRB10 (growth factor receptor bound protein 10)
- MYC (MYC proto-oncogene, bHLH transcription factor)
- ITPR1 (inositol 1,4,5-trisphosphate receptor type 1)
- EEF2 (eukaryotic translation elongation factor 2)
- IGFBP3 (insulin like growth factor binding protein 3)
- TMSB10 (thymosin beta 10)
- P4HB (prolyl 4-hydroxylase subunit beta)
- ABCA1 (ATP binding cassette subfamily A member 1)
- FAM20C (FAM20C golgi associated secretory pathway kinase)
- VIM (vimentin)
- VEGFA (vascular endothelial growth factor A)
- CAMK1D (calcium/calmodulin dependent protein kinase ID)
- FTH1 (ferritin heavy chain 1)
- AKAP13 (A-kinase anchoring protein 13)
- HMGA2 (high mobility group AT-hook 2)
- DOCK5 (dedicator of cytokinesis 5)
- RABGEF1 (RAB guanine nucleotide exchange factor 1)
- FN1 (fibronectin 1)
- NFAT5 (nuclear factor of activated T cells 5)
- NHS (NHS actin remodeling regulator)
- SCD (stearoyl-CoA desaturase)
- APBB2 (amyloid beta precursor protein binding family B member 2)
- RNF145 (ring finger protein 145)
- SFTPA2 (surfactant protein A2)
- SERPINE1 (serpin family E member 1)
- NAV2 (neuron navigator 2)
- ANKRD11 (ankyrin repeat domain 11)
- EGFR (epidermal growth factor receptor)
- SIK3 (SIK family kinase 3)
- BHLHE40 (basic helix-loop-helix family member e40)
- NDRG1 (N-myc downstream regulated 1)
- NGLY1 (N-glycanase 1)
- SLC6A6 (solute carrier family 6 member 6)
- ATP13A3 (ATPase 13A3)
- MAP2K1 (mitogen-activated protein kinase kinase 1)
- SRGAP1 (SLIT-ROBO Rho GTPase activating protein 1)
- ADM (adrenomedullin)
- MEMO1 (mediator of cell motility 1)
- SREBF2 (sterol regulatory element binding transcription factor 2)
- ACTN4 (actinin alpha 4)
- TGM2 (transglutaminase 2)
- HNRNPA1 (heterogeneous nuclear ribonucleoprotein A1)
- NPC1 (NPC intracellular cholesterol transporter 1)
- ARHGAP21 (Rho GTPase activating protein 21)
- PITPNC1 (phosphatidylinositol transfer protein cytoplasmic 1)
- CALR (calreticulin)
- TANC2 (tetratricopeptide repeat, ankyrin repeat and coiled-coil containing 2)
- PTPN12 (protein tyrosine phosphatase non-receptor type 12)
- NEDD4L (NEDD4 like E3 ubiquitin protein ligase)
- STAM (signal transducing adaptor molecule)
- SETD5 (SET domain containing 5)
- PPP1R15A (protein phosphatase 1 regulatory subunit 15A)
- TOP1 (DNA topoisomerase I)
- PPFIBP1 (PPFIB scaffold protein 1)
- HERC4 (HECT and RLD domain containing E3 ubiquitin protein ligase 4)
- ARIH1 (ariadne RBR E3 ubiquitin protein ligase 1)
- STC1 (stanniocalcin 1)
- RAP1B (RAP1B, member of RAS oncogene family)
- RAB6A (RAB6A, member RAS oncogene family)
- ZFC3H1 (zinc finger C3H1-type containing)
- GBE1 (1,4-alpha-glucan branching enzyme 1)
- CNOT2 (CCR4-NOT transcription complex subunit 2)
- RAB7A (RAB7A, member RAS oncogene family)
- HIVEP2 (HIVEP zinc finger 2)
- PDGFA (platelet derived growth factor subunit A)
- HNRNPU (heterogeneous nuclear ribonucleoprotein U)
- ITCH (itchy E3 ubiquitin protein ligase)
- MINDY2 (MINDY lysine 48 deubiquitinase 2)
- GREB1L (GREB1 like retinoic acid receptor coactivator)
- MAX (MYC associated transcriptional regulator X)
- SEMA4B (semaphorin 4B)
- RAB8B (RAB8B, member RAS oncogene family)
- MMP2 (matrix metallopeptidase 2)
- PGK1 (phosphoglycerate kinase 1)
- BNIP3L (BCL2 interacting protein 3 like)
- ENO2 (enolase 2)
- PDLIM5 (PDZ and LIM domain 5)
- ATP2B4 (ATPase plasma membrane Ca2+ transporting 4)
- TRIO (trio Rho guanine nucleotide exchange factor)
- CSNK1G1 (casein kinase 1 gamma 1)
- AKAP12 (A-kinase anchoring protein 12)
- HMGCS1 (3-hydroxy-3-methylglutaryl-CoA synthase 1)
- TMTC1 (transmembrane O-mannosyltransferase targeting cadherins 1)
- PALM2AKAP2 (PALM2 and AKAP2 fusion)
- POTEF (POTE ankyrin domain family member F)
- NPAS2 (neuronal PAS domain protein 2)
- USP53 (ubiquitin specific peptidase 53)
- DPM1 (dolichyl-phosphate mannosyltransferase subunit 1, catalytic)
- SMURF1 (SMAD specific E3 ubiquitin protein ligase 1)
- MT2A (metallothionein 2A)
- OXSR1 (oxidative stress responsive kinase 1)
- EGR1 (early growth response 1)
- SGIP1 (SH3GL interacting endocytic adaptor 1)
- RAB18 (RAB18, member RAS oncogene family)
- SEC23A (SEC23 homolog A, COPII component)
- FLNB (filamin B)
- LRRFIP2 (LRR binding FLII interacting protein 2)
- FOXO3 (forkhead box O3)
- SIPA1L1 (signal induced proliferation associated 1 like 1)

Decreased expression (100):
- HSP90B1 (heat shock protein 90 beta family member 1)
- HSPA5 (heat shock protein family A (Hsp70) member 5)
- NAMPT (nicotinamide phosphoribosyltransferase)
- SOD2 (superoxide dismutase 2)
- PCBP2 (poly(rC) binding protein 2)
- CANX (calnexin)
- CD44 (CD44 molecule (IN blood group))
- PDE4D (phosphodiesterase 4D)
- AHNAK (AHNAK nucleoprotein)
- IMMP2L (inner mitochondrial membrane peptidase subunit 2)
- STAT1 (signal transducer and activator of transcription 1)
- USP34 (ubiquitin specific peptidase 34)
- FNDC3B (fibronectin type III domain containing 3B)
- FTL (ferritin light chain)
- PABPC1 (poly(A) binding protein cytoplasmic 1)
- MARCKS (myristoylated alanine rich protein kinase C substrate)
- RBM39 (RNA binding motif protein 39)
- NFE2L2 (NFE2 like bZIP transcription factor 2)
- RAD51B (RAD51 paralog B)
- SMAD3 (SMAD family member 3)
- TXNRD1 (thioredoxin reductase 1)
- PTMA (prothymosin alpha)
- CDH2 (cadherin 2)
- ASPH (aspartate beta-hydroxylase)
- LMAN1 (lectin, mannose binding 1)
- RPS24 (ribosomal protein S24)
- CYP1B1 (cytochrome P450 family 1 subfamily B member 1)
- NRG1 (neuregulin 1)
- PNRC1 (proline rich nuclear receptor coactivator 1)
- LRP1B (LDL receptor related protein 1B)
- PDIA4 (protein disulfide isomerase family A member 4)
- NCOA7 (nuclear receptor coactivator 7)
- IFIH1 (interferon induced with helicase C domain 1)
- MAML2 (mastermind like transcriptional coactivator 2)
- DLG1 (discs large MAGUK scaffold protein 1)
- PNPT1 (polyribonucleotide nucleotidyltransferase 1)
- H1-0 (H1.0 linker histone)
- GPC6 (glypican 6)
- HDLBP (high density lipoprotein binding protein)
- EREG (epiregulin)
- B2M (beta-2-microglobulin)
- PARP14 (poly(ADP-ribose) polymerase family member 14)
- TMEM263 (transmembrane protein 263)
- UGP2 (UDP-glucose pyrophosphorylase 2)
- HSP90AA1 (heat shock protein 90 alpha family class A member 1)
- ETV6 (ETS variant transcription factor 6)
- IFI16 (interferon gamma inducible protein 16)
- PDIA3 (protein disulfide isomerase family A member 3)
- XPO1 (exportin 1)
- OGA (O-GlcNAcase)
- MAN2A1 (mannosidase alpha class 2A member 1)
- PTGS2 (prostaglandin-endoperoxide synthase 2)
- MORF4L2 (mortality factor 4 like 2)
- ERRFI1 (ERBB receptor feedback inhibitor 1)
- ADAR (adenosine deaminase RNA specific)
- TPT1 (tumor protein, translationally-controlled 1)
- RPLP0 (ribosomal protein lateral stalk subunit P0)
- NAP1L1 (nucleosome assembly protein 1 like 1)
- SLC7A11 (solute carrier family 7 member 11)
- ALCAM (activated leukocyte cell adhesion molecule)
- HNRNPA2B1 (heterogeneous nuclear ribonucleoprotein A2/B1)
- ROCK1 (Rho associated coiled-coil containing protein kinase 1)
- HSP90AB1 (heat shock protein 90 alpha family class B member 1)
- EDIL3 (EGF like and discoidin domains 3)
- GALNT2 (polypeptide N-acetylgalactosaminyltransferase 2)
- CD55 (CD55 molecule (Cromer blood group))
- FAM13A (family with sequence similarity 13 member A)
- ZEB1 (zinc finger E-box binding homeobox 1)
- ZFP91 (ZFP91 zinc finger protein, atypical E3 ubiquitin ligase)
- ACTR2 (actin related protein 2)
- NFKBIZ (NFKB inhibitor zeta)
- UGCG (UDP-glucose ceramide glucosyltransferase)
- PTK2 (protein tyrosine kinase 2)
- RPS11 (ribosomal protein S11)
- GNGT1 (G protein subunit gamma transducin 1)
- RPL7 (ribosomal protein L7)
- ANXA1 (annexin A1)
- ARFGEF2 (ARF guanine nucleotide exchange factor 2)
- RB1CC1 (RB1 inducible coiled-coil 1)
- MIB1 (MIB E3 ubiquitin protein ligase 1)
- SLFN5 (schlafen family member 5)
- DDIT3 (DNA damage inducible transcript 3)
- PTBP3 (polypyrimidine tract binding protein 3)
- EXOC4 (exocyst complex component 4)
- HSPD1 (heat shock protein family D (Hsp60) member 1)
- NIPBL (NIPBL cohesin loading factor)
- CALM1 (calmodulin 1)
- PLA2G4A (phospholipase A2 group IVA)
- AP3B1 (adaptor related protein complex 3 subunit beta 1)
- SEL1L (SEL1L adaptor subunit of SYVN1 ubiquitin ligase)
- PLEKHA5 (pleckstrin homology domain containing A5)
- P4HA1 (prolyl 4-hydroxylase subunit alpha 1)
- UMAD1 (UBAP1-MVB12-associated (UMA) domain containing 1)
- NTN4 (netrin 4)
- YBX1 (Y-box binding protein 1)
- CDCP1 (CUB domain containing protein 1)
- RPS2 (ribosomal protein S2)
- GLS2 (glutaminase 2)
- AKAP9 (A-kinase anchoring protein 9)
- SAMD9 (sterile alpha motif domain containing 9)

Set: Omeprazole (sodium)_NCI-H1792
Omeprazole (sodium) perturbation in NCI-H1792 cell line (Tahoe Therapeutics)
